Organism: Homo sapiens
Source: Harmonizome dataset LINCS L1000 CMAP Signatures of Differentially Expressed Genes for Small Molecules
Set type: small molecule perturbation
Association: gene-small molecule associations by differential expression of gene following small molecule perturbation
Measurement: gene expression by L1000 assay

Increased expression (8):
ADO, DPP4, GREM1, LTF, PDE4B, PPP3CA, PRKAR2B, SRD5A1

Decreased expression (7):
- APBB2 (amyloid beta precursor protein binding family B member 2)
- CD24 (CD24 molecule)
- HOXB6 (homeobox B6)
- IFI16 (interferon gamma inducible protein 16)
- PFN2 (profilin 2)
- SCGB2A1 (secretoglobin family 2A member 1)
- TNS3 (tensin 3)

Gene list: BRD-A00993607_ALPRENOLOL_VCAP_24.0_h_10.0_um
